Gene set: Wildtype Meis2 Developing Palate GSE143912 1
Species: Mus musculus
Database: Enrichr library RNAseq Automatic GEO Signatures Mouse
Study: GSE143912
Set type: genes differentially expressed between conditions of a GEO RNA-seq study

Up-regulated or higher (249):
4933405O20Rik, A930011G23Rik, Abca6, Abca8b, Abca9, Dcc, AC233742.1, Acss3, Acta2, Actc1, Adamts15, Adamts5, Adamtsl1, Adamtsl2, Adcy8, Adgre1, Adgrg6, AI593442, Alx1, Alx3, Ank3, Apoe, Arfgef3, Atosa, Atp7b,
B3galt5, Brinp3, Ca2, Cacna1e, Cacna1s, Cacna2d2, Cacna2d3, Cadps, Calcrl, Camk2d, Ccdc85a, Cdh23, Cdh8, Celf2, Cemip, Chst2, Cilp, Cntn3, Cntn5, Cobll1, Col4a6, Colec10, Corin, Cped1, Crlf1,
Csf1r, Csmd1, Csmd2, Cthrc1, Cttnbp2, Cxxc4, Cysltr1, D430041D05Rik, Dach1, Dach2, Ddit4l, Dgkb, Dkk1, Dkk2, Dock9, Dpysl4, Ebf1, Edil3, Efemp1, Efhb, Efna5, Hlf, Nbl1, Ephb1, Epyc,
Eya2, Fam43a, Fat1, Fat3, Fcrl2, Fhip1a, Flnc, Flrt2, Foxd1, Foxp1, Gabra4, Gabrb1, Gata2, Gdf6, Gja1, Gm13882, Gm14824, Gm15666, Gm15681, Gm15712, Gm17467, Gm17577, Gm21820, Gm21882, Gm2445,
Gm28969, Gm29179, Gm29352, Gm29617, GM42416, Gm42573, Gm5559, Gm9930, Gpr87, Grb14, Gria4, Grid2, Grip1, Grm7, Hcrtr2, Helb, Hhip, Hhipl1, Hic1, Hmcn1, Hpse2, Hs3st1, Hs3st3b1, Htr7, Ifih1,
Igsf1, Igsf10, Il1r1, Il1rapl2, Il1rl2, Inpp4b, Insyn2b, Irak3, Isl2, Itga11, Kcnd3, Kcnh7, Kcns2, Kcnt2, Kctd16, Kit, Lama1, Lama2, Lmod1, Lmod3, Lox, Lpar3, Lrig1, Lrig3, Lrrc4c,
Lrrc7, Lrriq1, Lrrtm1, Luzp2, Med12l, Hgf, Mgst1, Mrc1, Mybph, Myo5b, Myog, Naalad2, Ncam2, Neb, Nell1, Nkain3, Nova1, Npffr2, Npnt, Nr2f2, Nrk, Ntng1, P2ry13, P3h2, Palld,
Pamr1, Parm1, Parp8, Pax3, Pax9, Pcdh10, Pde1b, Pde1c, Pde4b, Pdgfd, Pdlim3, Pknox2, Plcb4, Plod2, Plxdc2, Pramel21, Prokr2, Prtg, Psd3, Ptgis, Ptprq, Ptprt, Rhox4b, Rimklb, Rnf152,
Rora, Rspo2, Rxfp3, Ryr1, Ryr3, Samd5, Scn1a, Scube1, Sdk1, Sdk2, Sema5a, Sema6d, Sertm2, Sfrp1, Slc14a1, Slc15a2, Slitrk5, Smoc2, Sncaip, Sptb, Srsy, St6galnac5, Stard9, Synpo2, Sytl2,
Tafa2, Tbx15, Tenm2, Tgfb2, Tgfbi, Tgfbr3, Tle1, Tmem132b, Tmem132c, Tmtc2, Tnfrsf21, Tnnt1, Tnnt2, Trhde, Tril, Trpc3, Trps1, Ttn, Vstm2a, Vwc2, Wif1, Xlr3b, Zbtb20, Zfp536

Down-regulated or lower (250):
Camk1d, Gm5576, Syt9, Cd55, Mest, Sim2, Chodl, Aldh1a2, Pou3f3, Runx2, Matn4, Mecom, Ei24, Ptx3, Tiparp, Pdgfc, Pcdh19, H2af-ps2, Pcna-ps2, Gm12693, Pgm5, Has2, Slc38a4, Pcyt1a, Crabp1,
Cpm, Dlg2, Sytl5, Elavl4, Nebl, Mtss1, Nav3, Cdkn2d, Enc1, Grin2b, Srsf3-ps, Hand2, Nfix, Rpl34-ps1, Mapk4, Fgf12, Hs6st2, Ddah1, Bmp3, Dab1, Sema5b, Gm28437, Tnfrsf19, Dcx, Agtr2,
Wnt16, Kazald1, Rpl35a-ps6, Postn, Kcnj2, Greb1l, Tagln2, Rpl35a-ps2, Gsc, Gm7901, Kbtbd11, H2bc26, Dpf1, Reln, Emp1, Eya4, Cds1, Plxna4, F3, Astn2, Map1a, Rpl35a-ps3, Amot, Eif3j2, Col6a6,
Nxph1, Egfr, Fas, Cenpa, Fgfr3, Wnt11, Pbx3, Vmn2r-ps11, Asb4, Ska1, Slitrk4, Ryr2, Nfasc, Tubb3, Man1c1, Ppp1r3b, Fez1, Fzd1, Ngfr, Zrsr2-ps1, Cyp2s1, Htr1b, Lhx6, Col25a1, Tmem229a,
Gm8615, Shox2, Spry3, Ccdc80, Gm28551, Irx3, Man1a, Ahcy, Gm10146, RP24-78F23.1, Mab21l1, Negr1, Tdrd9, 4930579G24Rik, Rpl35a-ps4, Bloc1s6, Ccne1, Smarca2, Chrdl1, Gm28438, Phox2b, Aebp1, Msx2, Fzd5, Mkx,
Gnl3, Slc1a2, Fndc1, E130114P18Rik, Cdh19, Chsy3, Sulf1, Id2, Igf1, Irx5, Alx4, Lhx8, Celsr3, Slc1a3, Cdh6, Knl1, Mxd3, Plk4, Fbln2, Anln, Dmd, Vldlr, Ckap2l, Zfhx4, Reps2,
Arhgap11a, Lgi4, Insc, Stk26, Col9a1, Pdzrn4, Lrp5, Gm4353, Gm11942, Ccbe1, Plp2, Nr5a2, Otogl, Zim1, H2az2, Cdh2, Mpped2, Ahr, Thbs1, Sall3, Pappa2, Kcnip3, Gpc4, Fstl4, Gm14388,
Pde8a, Ambn, Gria3, Chrna3, Twist1, Zswim6, Sfrp2, Tacr3, Tnn, Aspn, Rspo3, Dkk3, Sgk1, Calml4, Pcp4, Glis3, Tmem252, C1qtnf7, Npas3, Dab2, Shank1, Sqle, Bmp2, Gria2, Anp32b,
Hmgn5, Cyp26a1, Unc5d, Gm8399, Gm12183, Ccne2, Kpna2-ps, Kif15, H3f3c, Gm10243, Fcrl6, Gm10705, Gprin3, Etv5, Gm7658, Prrx1, E2f8, Prune2, Gm14292, Hpf1, Gap43, Tbx3, Sox10, Enpep, Lepr,
Bmper, Shisa3, Aff2, Capn6, Zfp503, mt-Nd4l, Sema6a, Gpr17, Gdf10, Mme, Alcam, Vipr1, Gldc, Scd1, Epb41l4b, Akap12, Satb2, Echdc1, Inhba, Prrx2, Nrxn1, Cpa4, Hdac1-ps, Ddias, Dipk1c
